LJP005 SKBR3 24H-YM-201636-3.33
Homo sapiens, Enrichr library LINCS L1000 Chem Pert

Set type: genes differentially expressed after treatment with a drug or compound
Resource: https://clue.io/

Up-regulated or higher (36):
ATP6V0E1, CAPG, CD9, CELF2, CTSK, CTSL, CXCL14, DCUN1D4, DUSP5, ECM1, FXYD3, GATA3, GRN, HCAR3, IFI27, IFITM1, IFITM2, JUND, KCNJ2, MFAP5, MME, MVP, MXRA5, NRIP3, PXDN,
RETREG1, RFTN1, RHOB, S100A11, S100P, SLC16A3, STC2, TCF7L2, UGCG, WASHC4, ZNF91

Down-regulated or lower (27):
ALDH1A1, BOP1, C7, CCL2, CDC20, CDKN3, CFI, CSRP2, CXCL8, EGFR, F13A1, GLIPR1, IGHD, KRT81, LMO3, MAGEA3, MAGEA6, MEF2C, NEK2, NMU, NTRK2, OPN3, PPIF, PPP3CA, PTGS2,
PTPRN2, RNASE1
